Gene list: ICAM3
Species: Homo sapiens
Database: Harmonizome dataset LINCS L1000 CMAP CRISPR Knockout Consensus Signatures
Description: intercellular adhesion molecule 3. The protein encoded by this gene is a member of the intercellular adhesion molecule (ICAM) family. All ICAM proteins are type I transmembrane glycoproteins, contain 2-9 immunoglobulin-like C2-type domains, and bind to the leukocyte adhesion LFA-1 protein. This protein is constitutively and abundantly expressed by all leucocytes and may be the most important ligand for LFA-1 in the initiation of the immune response. It functions not only as an adhesion molecule, but also as a potent signalling molecule. [provided by RefSeq, Jul 2008] (NCBI Entrez Gene Database, 3385)
Link: https://ncbi.nlm.nih.gov/gene/3385
Set type: gene perturbation
Association: gene-gene associations by differential expression of gene A following perturbation of gene B
Measurement: gene expression by L1000 assay

Increased expression (250):
MTUS1, LCN2, GAPDH, ADGRG6, GULP1, SPINK1, PCDH9, FGL1, NEAT1, IFI27, VNN1, RTN3, NVL, BST2, SUPV3L1, SCG5, SCUBE2, CXCL9, AOPEP, PEG10, LGALS3BP, PIEZO1, AEBP1, WT1, PDGFRL,
TXLNA, CXCL10, MAP7, PLAAT3, S100P, GOLGA8A, TSPAN8, FCGBP, MARCKSL1, DNAJC12, BEX4, TDO2, DDX42, DHRS2, CHAC1, CFH, POU2AF1, UGT2B15, MDK, PTP4A2, OAT, GSTM3, PRKCI, AKR1B10, PDE10A,
GCH1, DPYD, DEGS1, SKIC2, CCNA2, LGR4, NSMF, DDX3X, MPDZ, ABCB6, RAB40B, ISYNA1, FGB, TACC2, ESR1, LTBP2, MELK, ATG2A, HOXC6, ACSL5, FA2H, SHTN1, CYBA, PDGFRA, GABRE,
RALGDS, PLLP, COL16A1, PCBP4, WFS1, RNPS1, COL14A1, RPIA, CFB, ACVR2A, HSPA1A, PLXNC1, GNG11, HS2ST1, TAP1, AKR1C3, EML3, MXRA5, UGDH, DCLK1, PBLD, ZDHHC11, CROCCP2, RAPGEF5, HMGN3,
FBXO21, FGFR1, LAMA5, CPS1, HSPG2, MUC13, CD320, CASP10, CCP110, NPIPA1, CCND3, CMAHP, POLG2, TSPYL5, CYFIP2, PCGF2, TRRAP, ERBB2, CDR2L, MTX2, OGT, AKR1C2, ATP9A, KLK6, TM4SF4,
SRRT, PFKM, S100PBP, LZTFL1, NID2, DDAH1, AGAP1, RGS5, MYRF, MEOX1, MAPK8IP3, AKR1C1, SST, BSCL2, CHERP, MCAM, NAA40, EGR1, RCAN2, CXCL11, COL15A1, AMOTL2, PKD1P1, ID1, HAMP,
TNFRSF25, PI3, MZB1, ETS2, PLK2, TIMCC, PCP4, OPLAH, KMT2A, IGLL1, DOCK1, ATP2A3, MSL2, KRT8, TCF7L2, ICAM2, ACAT1, GAS2, ENTPD4, SRRM2, FAM13B, PPIB, INAVA, NISCH, BEX3,
SPRED2, CYP26B1, UBA7, GSTM2, NCOA2, CPT1A, PAEP, LAPTM4B, SPG7, ADRA2A, LSM8, STEAP1, NOTCH1, CTSK, ABCA2, ISLR, ZNF532, KDM3B, STAT1, NKTR, DEFB1, UBE3C, MGAT4B, IGF1, SMARCC2,
LTBP4, COX8A, ISG15, MBOAT2, ADGRG2, FRZB, PLCXD1, SLC22A1, CDK11A, ZDHHC13, IL11RA, SRPK2, NPEPL1, MBNL2, RNF44, BAZ2B, PRUNE2, LRFN4, OGDHL, SORL1, ERBB3, CLU, APOL1, GARS1, CHD7,
TYMS, GOLGA8H, NSG1, PHYH, GATA3, EPHA2, NDUFB8, QPRT, HNRNPA1, NDUFS3, CTNND1, PILRB, JMJD6, REXO2, ERMP1, HSD17B2, BCHE, KLF2, ZDHHC6, HDGFL3, SEMA3F, BAG1, KRT7, TRIO, UQCRQ

Decreased expression (249):
TGFBI, MMP1, SCGB1A1, AQP1, CASP2, FXYD3, SFRP1, LTF, SPRR3, SFTPA2, CYP4B1, SCGB2A2, SFTPD, LOX, MS4A1, SCGB1D2, GPRC5A, ZBTB38, IRF8, BEX1, TNFSF10, NRN1, CTNNAL1, KRT19, SERPINA3,
CORO1C, LAMP3, FABP7, STOM, HERPUD1, SLC15A2, LCP1, PLIN2, GYPC, ZNF395, ZNF652, RAB11FIP1, SFTPC, TGM2, SLC2A3, RBM34, GPC3, RGCC, CD59, SLC2A1, LGALS3, GRB7, AQP4, KRT5, ADORA2B,
STXBP6, SPARC, TPSAB1, CPA3, EDNRB, ANO1, CRYBG1, PKIG, CNN2, TSPAN13, RAI14, BBOX1, TNC, TSPAN5, ADM, SLC35A3, GJA1, GNLY, ITGB3, BSG, GABRP, MB, SNX11, DEPP1, IGFBP5,
MICAL2, TSC22D1, SLC5A6, CEACAM6, PHLDA1, CD9, COTL1, MKNK2, KLF9, SCD5, ERGIC2, AKAP7, ZHX2, AK4, CST7, ALOX5AP, TSPAN1, ZBTB18, APOBEC3B, AREG, LRRC17, MAGT1, TAGLN2, CDH3, GINS4,
MMP10, BCL2L13, CETN2, LDB2, CYB5A, GPM6B, SSR3, FAM107A, AP1S1, ARID5B, PPID, HMG20B, ENO2, CPM, COPS7A, LDLR, MS4A3, DNAJB6, TMEM100, HILPDA, CNTN1, ADAM12, IRF6, CDC20, KMO,
EDEM3, RGS10, IFI16, FCMR, GUCY2C, GNA13, DHRS9, FGFR3, MT1G, VTCN1, DIO2, MT1E, NMRK1, HCRT, EXOC5, IGF2BP3, FOXD1, DRC9, HOPX, TNNC1, GLIPR1, IL1RN, CD44, PPP2R5A, SERPINA1,
CEMIP, EZR, NUDT9, ME2, MAPK1, CTSB, BANK1, NMB, MMD, GUSBP3, DCBLD2, MYBPC1, UTP14A, CARMIL1, CDS1, CRELD2, POLE2, NRGN, UGCG, BLVRB, DSC2, FOSL2, FOXF1, LMO3, NETO2,
JADE1, TPBG, SLC22A4, PRR15L, ADAM9, NEBL, SFTPB, MKNK1, CACNA1A, MSX1, BCL2A1, ALDH9A1, AHSP, TGFBR3, WNT5A, WIF1, DDIT3, TMEM158, RNF128, PTPRF, LITAF, CCK, ELK4, DAD1, TPM4,
LAPTM5, EMP1, STK17A, CLIC3, RSL1D1, PRF1, REL, SNX10, MDFIC, OPHN1, TRMT2B, HSPH1, IDO1, LYST, SLC2A5, ANXA2P2, VSNL1, PLP2, OXA1L, KRCC1, SMAD3, TMEM260, RAB21, SH3YL1, KRT6A,
SLC6A8, SLC6A14, GPR18, NDC1, EIF5A, TPST2, CENPE, AQP9, ETHE1, CLDN8, PGBD5, NEDD9, CD83, SLC16A1, TKTL1, RGS13, MT1F, RAB5C, DBT, STXBP2, MPO, CHI3L2, LPXN, PLPBP
